Organism: Homo sapiens
Source: Enrichr library LINCS L1000 Chem Pert
Set type: genes differentially expressed after treatment with a drug or compound
Resource: https://clue.io/

Up-regulated or higher (28):
NOC2L, ARHGAP32, CD4, OXSM, PPP1R9A, ARHGAP33, KCND3, LOC100170939, MAP4K5, EIF5A, CCNH, HBB, EYA2, FRS2, HSPA1A, TCTA, BLCAP, HLA-DRA, ABCF2, METTL4, SMNDC1, ABR, PNOC, KBTBD11, CEP57,
FGA, RPAP1, ELP4

Down-regulated or lower (24):
- NAXD (NAD(P)HX dehydratase)
- DLEC1 (DLEC1 cilia and flagella associated protein)
- CARMIL1 (capping protein regulator and myosin 1 linker 1)
- F10 (coagulation factor X)
- PATJ (PATJ crumbs cell polarity complex component)
- ASPH (aspartate beta-hydroxylase)
- ARFIP2 (ARF interacting protein 2)
- DR1 (down-regulator of transcription 1)
- DENR (density regulated re-initiation and release factor)
- CGREF1 (cell growth regulator with EF-hand domain 1)
- DPF2 (double PHD fingers 2)
- AURKA (aurora kinase A)
- BATF (basic leucine zipper ATF-like transcription factor)
- CPNE3 (copine 3)
- HK2 (hexokinase 2)
- HUNK (hormonally up-regulated Neu-associated kinase)
- CEP85 (centrosomal protein 85)
- ITGA4 (integrin subunit alpha 4)
- GNB5 (G protein subunit beta 5)
- NOTCH1 (notch receptor 1)
- CCNF (cyclin F)
- ABRAXAS2 (abraxas 2, BRISC complex subunit)
- USF2 (upstream transcription factor 2, c-fos interacting)
- ATXN10 (ataxin 10)

Gene list: CPC013 MCF7 24H-s1022-10.0
